Organism: Homo sapiens
Source: Harmonizome dataset LINCS L1000 CMAP Signatures of Differentially Expressed Genes for Small Molecules
Set type: small molecule perturbation
Association: gene-small molecule associations by differential expression of gene following small molecule perturbation
Measurement: gene expression by L1000 assay

Increased expression (173):
CD36, SAT1, BASP1, TM4SF20, SCGB2A2, PLK2, CD24, SKAP2, DOK4, SULT1A1, SLC2A6, POR, SULT1A2, STC1, DNAJC12, MAN1A1, CSRP1, HSD17B2, TUBB2B, LAPTM5, BLVRB, SLC67A1, LITAF, RNASET2, DUSP5,
KLF10, DDR1, PDCD4, TNFRSF1A, IL32, PYCARD, ALDOC, CLDN3, NELL2, MIR22HG, NHERF1, DSP, ITGB4, CRIP2, QPRT, CA2, GEM, CPT1A, ENPP1, RHOF, TMSB15A, LAPTM4B, SST, GM2A, LGALS3,
PRSS8, TFAP2A, WDTC1, SCGB2A1, IER5, BCL3, TPBG, DDIT4, NRCAM, SLC75A1, HEPH, C1orf115, KRT19, SQSTM1, RAP1GAP, TFE3, PHYH, GRN, CXCL14, PRAF2, APOD, TSKU, TFPI2, MMD, TOB1,
SOX9, ST6GALNAC2, UCP2, MFAP2, ASPH, PLPP2, SERPINA1, COL1A1, EEIG1, KRT23, SLC46A3, IFI27, GPRC5B, PTN, BTG1, TSPAN4, SEPHS2, PEG10, AKR1C3, CP, TENT5A, RABAC1, STOM, UCHL1, ZFP36L2,
ZNF91, MDK, NEU1, PLIN2, TM4SF1, GSN, PBXIP1, ISG20, MVP, WIPI1, SNAI2, CHST15, EFNA1, ARL4C, FADS1, TFF1, F2RL1, AKR1C1, CORO1A, OPN3, SYNE3, SDCBP, NDRG1, PCK1, ATP6V1D,
RND3, CFD, ABCC3, MARCKSL1, FAM107A, IGHM, HMOX1, RHOB, FTH1, GRINA, RAB29, CDIPT, GNG11, FOXO4, RBP4, GPX3, SPINT1, SLC2A3, UBE2L6, CALML5, AKR1B10, CRABP1, 1060P11.3, IRS1, GLRX,
APPBP2, ABCG2, EPHX1, PLAAT3, SCPEP1, S100P, DUSP1, PLAU, UGDH, AIF1, TPP1, F13A1, AKR1C2, HSD17B11, ACTN1, CGA, PTPRC, NRN1, AGR2, HEBP1, IER3, CDKN1A, TXNRD1

Decreased expression (119):
- ADI1 (acireductone dioxygenase 1)
- AK4 (adenylate kinase 4)
- ASF1B (anti-silencing function 1B histone chaperone)
- ATAD2 (ATPase family AAA domain containing 2)
- ATF5 (activating transcription factor 5)
- ATP2C1 (ATPase secretory pathway Ca2+ transporting 1)
- BARD1 (BRCA1 associated RING domain 1)
- BCLAF1 (BCL2 associated transcription factor 1)
- BIRC5 (baculoviral IAP repeat containing 5)
- C1orf116 (chromosome 1 open reading frame 116)
- CCNA2 (cyclin A2)
- CD58 (CD58 molecule)
- CDC25A (cell division cycle 25A)
- CDC45 (cell division cycle 45)
- CDC6 (cell division cycle 6)
- CDCA8 (cell division cycle associated 8)
- CDK1 (cyclin dependent kinase 1)
- CDKN2C (cyclin dependent kinase inhibitor 2C)
- CENPM (centromere protein M)
- CENPU (centromere protein U)
- CKAP4 (cytoskeleton associated protein 4)
- CKS1B (CDC28 protein kinase regulatory subunit 1B)
- COBLL1 (cordon-bleu WH2 repeat protein like 1)
- COMT (catechol-O-methyltransferase)
- CSE1L (chromosome segregation 1 like)
- CTPS1 (CTP synthase 1)
- DCK (deoxycytidine kinase)
- DDX3Y (DEAD-box helicase 3 Y-linked)
- DHFR (dihydrofolate reductase)
- DNAJC9 (DnaJ heat shock protein family (Hsp40) member C9)
- DTL (denticleless E3 ubiquitin protein ligase adapter)
- DTYMK (deoxythymidylate kinase)
- DUT (deoxyuridine triphosphatase)
- EIF1AY (eukaryotic translation initiation factor 1A Y-linked)
- ESPL1 (extra spindle pole bodies like 1, separase)
- FABP5 (fatty acid binding protein 5)
- FANCI (FA complementation group I)
- FEN1 (flap structure-specific endonuclease 1)
- FOXM1 (forkhead box M1)
- GALNT12 (polypeptide N-acetylgalactosaminyltransferase 12)
- GINS1 (GINS complex subunit 1)
- GINS2 (GINS complex subunit 2)
- GINS3 (GINS complex subunit 3)
- GSTZ1 (glutathione S-transferase zeta 1)
- GTPBP8 (GTP binding protein 8)
- GTSE1 (G2 and S-phase expressed 1)
- HELLS (helicase, lymphoid specific)
- HJURP (Holliday junction recognition protein)
- HMGB1 (high mobility group box 1)
- HMGB2 (high mobility group box 2)
- HOMER2 (homer scaffold protein 2)
- HOPX (HOP homeobox)
- IGFBP7 (insulin like growth factor binding protein 7)
- IL1RN (interleukin 1 receptor antagonist)
- ING3 (inhibitor of growth family member 3)
- KANK1 (KN motif and ankyrin repeat domains 1)
- KDM5D (lysine demethylase 5D)
- KIF15 (kinesin family member 15)
- KIF2C (kinesin family member 2C)
- KPNB1 (karyopherin subunit beta 1)
- KRT13 (keratin 13)
- LANCL2 (LanC like glutathione S-transferase 2)
- LIG1 (DNA ligase 1)
- LMNB1 (lamin B1)
- MAD2L1 (mitotic arrest deficient 2 like 1)
- MAOA (monoamine oxidase A)
- MCM2 (minichromosome maintenance complex component 2)
- MCM4 (minichromosome maintenance complex component 4)
- MCM5 (minichromosome maintenance complex component 5)
- MCM7 (minichromosome maintenance complex component 7)
- MELK (maternal embryonic leucine zipper kinase)
- MKI67 (marker of proliferation Ki-67)
- MMP12 (matrix metallopeptidase 12)
- MSRA (methionine sulfoxide reductase A)
- NAV3 (neuron navigator 3)
- NCAPD3 (non-SMC condensin II complex subunit D3)
- NCAPG2 (non-SMC condensin II complex subunit G2)
- NCAPH (non-SMC condensin I complex subunit H)
- NPEPL1 (aminopeptidase like 1)
- ODC1 (ornithine decarboxylase 1)
- PARP2 (poly(ADP-ribose) polymerase 2)
- PBK (PDZ binding kinase)
- PCBD1 (pterin-4 alpha-carbinolamine dehydratase 1)
- PCNA (proliferating cell nuclear antigen)
- PLK4 (polo like kinase 4)
- POLE2 (DNA polymerase epsilon 2, accessory subunit)
- POLE3 (DNA polymerase epsilon 3, accessory subunit)
- PPIF (peptidylprolyl isomerase F)
- PRC1 (protein regulator of cytokinesis 1)
- PSAT1 (phosphoserine aminotransferase 1)
- RAD51AP1 (RAD51 associated protein 1)
- RAF1 (Raf-1 proto-oncogene, serine/threonine kinase)
- RFC3 (replication factor C subunit 3)
- RPS4Y1 (ribosomal protein S4 Y-linked 1)
- RRM1 (ribonucleotide reductase catalytic subunit M1)
- RRM2 (ribonucleotide reductase regulatory subunit M2)
- S100A2 (S100 calcium binding protein A2)
- SACM1L (SAC1 like phosphatidylinositide phosphatase)
- SCEL (sciellin)
- SERPINB3 (serpin family B member 3)
- SMC2 (structural maintenance of chromosomes 2)
- SPAG7 (sperm associated antigen 7)
- SPARC (secreted protein acidic and cysteine rich)
- SPRR1A (small proline rich protein 1A)
- SRSF7 (serine and arginine rich splicing factor 7)
- STXBP6 (syntaxin binding protein 6)
- SUV39H1 (SUV39H1 histone lysine methyltransferase)
- TDP1 (tyrosyl-DNA phosphodiesterase 1)
- TENM1 (teneurin transmembrane protein 1)
- TIMELESS (timeless circadian regulator)
- TMEM47 (transmembrane protein 47)
- TMF1 (TATA element modulatory factor 1)
- TMPO (thymopoietin)
- TRIP13 (thyroid hormone receptor interactor 13)
- TTN (titin)
- TYMS (thymidylate synthetase)
- UBE2C (ubiquitin conjugating enzyme E2 C)
- VRK1 (VRK serine/threonine kinase 1)
- ZWINT (ZW10 interacting kinetochore protein)

Set: BRD-K39687892_-666_MCF7_24.0_h_10.0_um
